Organism: Homo sapiens
Source: Enrichr library Disease Perturbations from GEO
Set type: genes differentially expressed in disease samples or models against controls
Resource: http://www.ncbi.nlm.nih.gov/geo/

Up-regulated or higher (341):
H2BC21, DNAJC8, MXD1, LCP1, ATP6V1B1, KRT19, SNORD115-42, TGIF2LY, PCDHB9, ZNF185, SNORD116-6, EFNB2, GOLGA6L6, SLC4A11, ASPN, PTX3, KLC1, IFI27, ABCG1, KRT17, PHC1, PYGL, SAA1, ITGB7, ESM1,
DHRS9, EDIL3, MFAP2, NR4A1, NID2, TNNT2, CFH, ITGB6, SPACA5B, MIR135A2, MUC16, DSC3, DEFB1, MAML2, RGS1, ERV3-1, CXCL1, COL11A1, ENO2, PCDHA6, OLR1, BIK, SLC38A3, COL8A1, DLEU2L,
THBS2, LEMD1, TOP2A, LGR6, DUSP6, CCDC59, UCA1, BRCA2, SLC11A1, CD109, NRP2, GABRE, PLEKHS1, SMC4, ADGRG2, WNT7A, DAPL1, COL1A1, TNC, FLJ16734, CYP24A1, COL5A2, IGLJ3, CRISPLD1, S100A2,
ALS2CL, CXCL8, COMP, SERPINB5, NNMT, CNTN1, GOLGA6L10, AQP5, PCDHB13, RIPK3, FBP1, SNORA16B, CENPF, BGN, ABCA1, GPR37, KRT8, ANLN, EPYC, RNU2-1, CCL28, PAEP, IFIT2, SRGAP1, ADAM20P1,
DKK2, ANKRD36B, FN1, LIF, SNORD116-24, CAPG, IGHD, SLCO1B3, GPNMB, S100A11, SFRP2, NOX4, ANKRD36, FST, BMP4, EGFL6, RNU4ATAC, SIX4, KIF23, CTSK, STAC, OR5P2, PSTPIP2, ADGRG6, ADAM12,
GOLGA8N, DIO2, ZBED2, LPAR6, CCL20, MIR24-2, ETV4, MSR1, PPFIBP1, ITGB4, SNORD116-29, MAP1B, MIR205HG, VGLL1, TIMP2, DLEU1, NGEF, XDH, SEPTIN14P20, SORBS1, NPAS2, LY6G6C, IFIT1, SERPINE1, LAMB1,
ST6GALNAC2, MXRA5, TRIM29, DGKA, TDO2, ANPEP, STK17B, VSNL1, SCEL, CRYAB, SAA4, MGST1, MNAT1, CYB5R2, PTTG1, STK38, BHLHE40, KCNE4, DAAM1, ANXA2P1, KRT7, LOC100034248, LPL, ADGRF1, MOP-1,
KLK6, PDE7A, SLC1A3, PKD1P1, THSD4, SNORD116-26, COL12A1, INF2, GSN, DSG2, SPP1, ZNF860, FAT2, L1CAM, LAMC2, PTGER2, RNU5B-1, LAMA3, TM4SF1, ITGB8, S100A10, LOC388022, CLIC5, PIGR, TMEM130,
CRABP2, COL3A1, RASGRP3, TCIM, SULF1, TMTC1, MFGE8, ANXA3, DUSP10, ABCC3, FAM153CP, TRAF5, TNS4, DUSP5, PI3, FAP, MEOX1, S100A4, TRIB2, MIR3074, SNORD8, S100A6, ANXA2, H1-5, IGF1,
VTRNA1-1, TMPRSS4, GUSBP2, IL1RN, FGFBP1, TGM1, TFAP2A, KRT6A, KCNT2, MACC1, CCL18, SPCS2, SAA2, KRT23, GDPD3, FBN3, NDRG1, ITGB3, HP, ITGA3, MMP12, PRR13, HMCN1, AJUBA, ZNF217,
GDF15, CHN1, ATF3, C1orf116, NT5E, PTGES, PBK, RHEX, H2BC5, CCDC190, SERTM1, H2BC7, LTF, CCN1, DDIT4L, KRT6C, SPARC, TNNT1, FNDC1, TNNC1, SFT2D2, IGFBP3, MIR147B, IL17RD, RND3,
PMEPA1, MIR224, HTR3A, IGHG1, DSC2, PTPRR, PRSS8, DLEU2, PLPPR4, TBC1D2, LAMB3, VCAN, CRIP1, NME8, FLJ37201, TENM3, DPYSL3, APOBEC3B, SRPX2, RPSA2, BCAT1, LTBP2, COL4A1, RASSF9, SNORD27,
CENPI, EMP2, AHNAK2, PLK2, SNORA80E, CCNA1, MIR492, MMP2, ZNF826P, FGF9, SPTSSB, H2BC11, LMO7, DDAH2, PCDHB8, MET, MMP9, MST1R, FAM133A, CFHR1, RNF152, GAS2L3, TFAP2C, ZNF733P, IL1RAP,
MMP11, BAGE4, ARL4D, CARD16, F2R, MAFIP, IL18, TNFAIP2, DDIT4, COL1A2, HAPLN3, CLIC6, SIPA1L2, SPOCK2, PXDN, CDC20B

Down-regulated or lower (259):
A2M, ABCA8, ABCA9, ABCC9, ACADM, ACAT1, ACSM3, ACTG2, ADAMTS1, ADCY5, ADCYAP1R1, ADGB, ADGRD1, ADGRL2, ADH1B, AGR2, AHCYL1, ALDH1A1, ALDH1A2, ANK2, ANKRD30B, ANKRD45, ARHGAP10, ARMCX4, ASB13,
ASB2, ASRGL1, ATRNL1, BAG2, BCAS2, BEX1, BST2, C1R, C1S, C4BPA, C6, C7, CABCOCO1, CACNA1D, CADM2, CAMLG, CCBE1, CCDC198, CCDC60, CCND2, CCNG1, CDH12, CDHR3, CEP85L, CFAP276,
CFAP57, CFI, CGB7, CHGB, CHPT1, CHST9, CIMAP3, CIMIP1, CLCC1, CLCN5, CLGN, CLNS1A, CMBL, COX18, CP, CPED1, CRISP2, CRISP3, CRISPLD2, CRTAM, CRYZ, CTPS1, CTSO, CX3CR1, DAW1,
DCN, DHRS3, DIPK1A, DNAH11, DPP4, DPT, DTHD1, DUSP11, EEIG2, EFCAB10, EFEMP1, EIF3M, ELAPOR1, ERAP1, ERICH3, ERP27, EYA4, F5, FAM216B, FAM229B, FAM81B, FCGBP, FMO3, FYB2, GATM,
GCLC, GIPC2, GNAI3, GOLGA6C, GPR63, GREB1, GRIN2A, GSTA1, GSTM1, GSTM5, H2AC25, HAND2-AS1, HEY2, HLA-DMB, HLA-DOA, HLA-DPA1, HLA-DPB1, HLA-DRA, HLA-DRB3, HLA-L, HNF1A-AS1, HOATZ, HPRT1, HSD17B11, HSPA1A,
ICA1, IMPDH2, IMPG2, INS-IGF2, ITGB3BP, JCHAIN, KBTBD12, KCNMA1, KIAA1586, KLHL13, KLRK1, LAMA2, LDHB, LGR5, LINC02693, LOC100131581, LPAR3, LRFN5, LYPLAL1, MAK, MAOA, MAOB, MAP3K19, ME1, MEG3,
MICU3, MIR145, MPPED2, MRAP2, MRPS15, MS4A8, MTHFD2, MYH11, NCR3LG1, NDUFAF4, NELL2, NOB1, NUP62CL, ODC1, OGN, OR2M7, OR2T6, OSR2, OVGP1, PCDHA5, PDCD4, PDE5A, PDGFRA, PDK4, PGD,
PGM5, PGR, PHOSPHO2, PI15, PIGK, PITPNC1, PKHD1L1, PLAC8, PLAGL2, PLG, POGLUT1, POTEM, PPARGC1A, PPP2R2B, PRDM9, PRMT9, PRXL2C, PSAT1, PSMA5, RARRES1, RBM24, RELN, RGS22, RGS7BP, RHOJ,
RPS5, RRAGD, RXRG, SACS, SARS1, SCARNA1, SCN1A, SERBP1, SERPINI2, SFRP1, SIDT1, SLC27A2, SLC27A6, SLC4A4, SLC7A11, SLC7A2, SLC9B2, SNORD114-6, SNORD116-21, SNORD30, SNORD41, SNTN, SORCS1, SPAG6, SPATA31A1,
SRD5A2, SSX2IP, STXBP3, SULT1C2, SYNE1, SYNPO2, TACC1, TAF13, TBC1D2B, TGFBR3, TMEM212, TMEM45B, TMEM97, TOB2, TPPP3, TPRKB, TSPYL5, TTC29, TYRO3, TYW3, VNN3P, VTCN1, WARS2, WDR47, WDR49,
WDR72, WDR77, WHR1, ZFYVE9, ZIM2, ZNF208, ZNF483, ZNF584, ZNF676

Gene set: low-grade serous ovarian carcinomas DOID-0050933 human GSE56443 sample 755
Study: GSE56443
